# Trametinib (DMSO_J82

Organism: Homo sapiens
Source: Harmonizome dataset Tahoe Therapeutics Tahoe 100M Perturbation Atlas
Set type: drug perturbation
Association: gene-drug perturbation associations by differential expression of gene following drug perturbation
Measurement: gene expression by RNA-seq

Trametinib (DMSO perturbation in J82 cell line (Tahoe Therapeutics)

Increased expression (100):
SERPINE1, HSP90B1, KLF7, ENO1, ZNF841, HNRNPA2B1, FTH1, ATP13A3, ADM, CALR, POSTN, PABPC1, CANX, FAM120A, MYH9, STC2, SLC12A8, COL5A1, CCBE1, GRAMD2B, GANAB, FNDC3B, UGCG, KRT18, TGFB2,
UBA6, ZNF148, RAB8B, AHNAK, PDIA3, MYLK, TOP2A, HSP90AB1, ATP5F1B, TPM3, NAMPT, PLCB4, EEF1A1, PLOD2, CNBP, CAPRIN1, CRIM1, SEMA3C, DRAM1, APLP2, ARRDC3, ETS1, TMEM178B, TRAM1, PGK1,
FAR1, PPME1, CUL4B, BCL2L1, SNX4, STK4, VEGFC, PLK2, STARD13, UACA, PKP4, SFPQ, ANKRD36, BAZ2A, PALM2AKAP2, HNRNPU, ADAM12, HUWE1, TPR, ARF4, GOLGA2, IFI6, HEG1, GLIS3, PTPRM,
SBF2, PSIP1, KRIT1, SWAP70, CKAP5, MED13L, RARS1, SULF1, CTTN, TPM1, CD47, AGFG1, SET, DPM1, AKR1B1, NCKAP1, HNRNPA1, PGM3, SPTBN1, CD99, DDB1, TAC4, SMAD3, CCDC14, FBXL5

Decreased expression (100):
- FN1 (fibronectin 1)
- GBE1 (1,4-alpha-glucan branching enzyme 1)
- IGFBP3 (insulin like growth factor binding protein 3)
- NDRG1 (N-myc downstream regulated 1)
- NALF1 (NALCN channel auxiliary factor 1)
- HLA-B (major histocompatibility complex, class I, B)
- ABI3BP (ABI family member 3 binding protein)
- TMSB10 (thymosin beta 10)
- DLG1 (discs large MAGUK scaffold protein 1)
- MT2A (metallothionein 2A)
- PHLDB2 (pleckstrin homology like domain family B member 2)
- DTNA (dystrobrevin alpha)
- POTEF (POTE ankyrin domain family member F)
- CCND1 (cyclin D1)
- RPS6 (ribosomal protein S6)
- SMURF2 (SMAD specific E3 ubiquitin protein ligase 2)
- ABL2 (ABL proto-oncogene 2, non-receptor tyrosine kinase)
- ACTG1 (actin gamma 1)
- RPLP1 (ribosomal protein lateral stalk subunit P1)
- RPL35A (ribosomal protein L35a)
- HSPA5 (heat shock protein family A (Hsp70) member 5)
- ASPH (aspartate beta-hydroxylase)
- PHACTR1 (phosphatase and actin regulator 1)
- TNFAIP3 (TNF alpha induced protein 3)
- RAB7A (RAB7A, member RAS oncogene family)
- ABCA1 (ATP binding cassette subfamily A member 1)
- MORF4L2 (mortality factor 4 like 2)
- TRIO (trio Rho guanine nucleotide exchange factor)
- HMGA1 (high mobility group AT-hook 1)
- PKM (pyruvate kinase M1/2)
- VIM (vimentin)
- IGFBP5 (insulin like growth factor binding protein 5)
- PTK2 (protein tyrosine kinase 2)
- EGR1 (early growth response 1)
- FTL (ferritin light chain)
- RPL31 (ribosomal protein L31)
- NEDD4L (NEDD4 like E3 ubiquitin protein ligase)
- RBM39 (RNA binding motif protein 39)
- PNRC1 (proline rich nuclear receptor coactivator 1)
- YWHAB (tyrosine 3-monooxygenase/tryptophan 5-monooxygenase activation protein beta)
- HSP90AA1 (heat shock protein 90 alpha family class A member 1)
- NAV2 (neuron navigator 2)
- ZSWIM6 (zinc finger SWIM-type containing 6)
- UBE2E2 (ubiquitin conjugating enzyme E2 E2)
- ERBIN (erbb2 interacting protein)
- TOP1 (DNA topoisomerase I)
- IGF2BP2 (insulin like growth factor 2 mRNA binding protein 2)
- SRRM2 (serine/arginine repetitive matrix 2)
- MTHFD1L (methylenetetrahydrofolate dehydrogenase (NADP+ dependent) 1 like)
- ANXA1 (annexin A1)
- VPS13A (vacuolar protein sorting 13 homolog A)
- CTSD (cathepsin D)
- GPRC5A (G protein-coupled receptor class C group 5 member A)
- TLE4 (TLE family member 4, transcriptional corepressor)
- SF3B2 (splicing factor 3b subunit 2)
- RPS24 (ribosomal protein S24)
- CD55 (CD55 molecule (Cromer blood group))
- RPS20 (ribosomal protein S20)
- ANKRD11 (ankyrin repeat domain 11)
- PDE8A (phosphodiesterase 8A)
- NPM1 (nucleophosmin 1)
- YWHAZ (tyrosine 3-monooxygenase/tryptophan 5-monooxygenase activation protein zeta)
- PDE4D (phosphodiesterase 4D)
- HNRNPH1 (heterogeneous nuclear ribonucleoprotein H1)
- BTG1 (BTG anti-proliferation factor 1)
- MAP4 (microtubule associated protein 4)
- RPL32 (ribosomal protein L32)
- JARID2 (jumonji and AT-rich interaction domain containing 2)
- ANKHD1 (ankyrin repeat and KH domain containing 1)
- SLC7A11 (solute carrier family 7 member 11)
- SQSTM1 (sequestosome 1)
- S100A10 (S100 calcium binding protein A10)
- EXT1 (exostosin glycosyltransferase 1)
- SPOCK1 (SPARC (osteonectin), cwcv and kazal like domains proteoglycan 1)
- WSB1 (WD repeat and SOCS box containing 1)
- HMGB1 (high mobility group box 1)
- RPS21 (ribosomal protein S21)
- IGF1R (insulin like growth factor 1 receptor)
- STAU1 (staufen double-stranded RNA binding protein 1)
- PDLIM5 (PDZ and LIM domain 5)
- PEA15 (proliferation and apoptosis adaptor protein 15)
- KRT17 (keratin 17)
- USP34 (ubiquitin specific peptidase 34)
- HSPH1 (heat shock protein family H (Hsp110) member 1)
- SIPA1L1 (signal induced proliferation associated 1 like 1)
- IPO7 (importin 7)
- ITGB1 (integrin subunit beta 1)
- EIF5B (eukaryotic translation initiation factor 5B)
- SLC38A1 (solute carrier family 38 member 1)
- EIF1 (eukaryotic translation initiation factor 1)
- JMJD1C (jumonji domain containing 1C)
- RND3 (Rho family GTPase 3)
- NCOA7 (nuclear receptor coactivator 7)
- CAP1 (cyclase associated actin cytoskeleton regulatory protein 1)
- SP100 (SP100 nuclear body protein)
- RPLP2 (ribosomal protein lateral stalk subunit P2)
- ASH1L (ASH1 like histone lysine methyltransferase)
- DENND1A (DENN domain containing 1A)
- VDAC1 (voltage dependent anion channel 1)
- LMNA (lamin A/C)
